Organism: Homo sapiens
Source: Harmonizome dataset CMAP Signatures of Differentially Expressed Genes for Small Molecules
Set type: small molecule perturbation
Association: gene-small molecule associations by differential expression of gene following small molecule perturbation
Measurement: gene expression by microarray

Increased expression (99):
RUNDC3A, RGP1, TMEM63A, AIM2, N4BP2L2, HIF1AN, ZNF473, COX16, ATG13, PELP1, DRD2, ZNF219, MAOA, KBTBD4, KLF15, YLPM1, TMEM176A, RLBP1, MASP2, AQP3, FGFR1, SCYL3, INSL4, FGFBP1, PRPF18,
SLC67A1-AS, ZCCHC24, POPDC2, SMPD1, CA6, STX2, SAP30, DNAH3, PIN1, GJB3, AQP6, PARVA, TMEM127, ZNF287, CBFA2T2, NKIRAS2, MZF1, FANCF, CA12, PAPPA, HTR6, ING4, GIT2, ACP6, HUS1,
KLHL25, TRAPPC14, ACAA2, RAB4B, ZNF93, ZC3H13, NPFF, OSGEPL1, SPDEF, CBX8, CLDN17, MAP3K14, MAS1, PRKCE, TRIM33, ERMP1, NEK9, ELF4, TP63, SEMA4F, MYL4, ASTE1, PDPK1, LARP1, VAMP1,
CADM3, CCND1, PAK4, TMPRSS2, EPX, NRG1, SNX6, SSX3, RAB26, IFT122, LCOR, RAB33B, TFE3, SH3GL3, CD8A, OCRL, SLC9A1, LINC00339, SYNPO, CEP72, VPS13D, CD5, PPP2R1B, CBY1

Decreased expression (99):
- AEN (apoptosis enhancing nuclease)
- APOL6 (apolipoprotein L6)
- ARG1 (arginase 1)
- ARL4A (ARF like GTPase 4A)
- ARRB1 (arrestin beta 1)
- BIK (BCL2 interacting killer)
- BRIX1 (biogenesis of ribosomes BRX1)
- C4BPA (complement component 4 binding protein alpha)
- CARMIL1 (capping protein regulator and myosin 1 linker 1)
- CAV3 (caveolin 3)
- CCDC86 (coiled-coil domain containing 86)
- CCL19 (C-C motif chemokine ligand 19)
- CCL2 (C-C motif chemokine ligand 2)
- CCZ1 (CCZ1 vacuolar protein trafficking and biogenesis associated)
- CD151 (CD151 molecule (Raph blood group))
- CLPB (ClpB family mitochondrial disaggregase)
- DPM3 (dolichyl-phosphate mannosyltransferase subunit 3, regulatory)
- DRAM1 (DNA damage regulated autophagy modulator 1)
- EHMT1 (euchromatic histone lysine methyltransferase 1)
- EIF4EBP1 (eukaryotic translation initiation factor 4E binding protein 1)
- EMC9 (ER membrane protein complex subunit 9)
- EMG1 (EMG1 N1-specific pseudouridine methyltransferase)
- ENTREP3 (endosomal transmembrane epsin interactor 3)
- FTCD (formimidoyltransferase cyclodeaminase)
- GABRB2 (gamma-aminobutyric acid type A receptor subunit beta2)
- GAR1 (GAR1 ribonucleoprotein)
- GDF5 (growth differentiation factor 5)
- GMEB1 (glucocorticoid modulatory element binding protein 1)
- HSPB1 (heat shock protein family B (small) member 1)
- HSPE1 (heat shock protein family E (Hsp10) member 1)
- IFIT2 (interferon induced protein with tetratricopeptide repeats 2)
- IFITM2 (interferon induced transmembrane protein 2)
- IFITM3 (interferon induced transmembrane protein 3)
- ITGB7 (integrin subunit beta 7)
- JOSD1 (Josephin domain containing 1)
- KIR2DL3 (killer cell immunoglobulin like receptor, two Ig domains and long cytoplasmic tail 3)
- KLHL3 (kelch like family member 3)
- LMO3 (LIM domain only 3)
- LMTK1 (lemur tail kinase 1)
- LOC390998
- LRFN4 (leucine rich repeat and fibronectin type III domain containing 4)
- MB (myoglobin)
- MFHAS1 (multifunctional ROCO family signaling regulator 1)
- MRTO4 (MRT4 homolog, ribosome maturation factor)
- MSMO1 (methylsterol monooxygenase 1)
- MYC (MYC proto-oncogene, bHLH transcription factor)
- NAT10 (N-acetyltransferase 10)
- NDUFA1 (NADH:ubiquinone oxidoreductase subunit A1)
- NDUFC1 (NADH:ubiquinone oxidoreductase subunit C1)
- NELL2 (neural EGFL like 2)
- NOL6 (nucleolar protein 6)
- NXPH3 (neurexophilin 3)
- OR7A17 (olfactory receptor family 7 subfamily A member 17)
- ORM1 (orosomucoid 1)
- P2RY6 (pyrimidinergic receptor P2Y6)
- PAK1IP1 (PAK1 interacting protein 1)
- PARG (poly(ADP-ribose) glycohydrolase)
- PCDHA9 (protocadherin alpha 9)
- PCOTH (prostate and testis expressed opposite C1QTNF9B and MIPEP)
- PDK1 (pyruvate dehydrogenase kinase 1)
- PFAS (phosphoribosylformylglycinamidine synthase)
- PHACTR1 (phosphatase and actin regulator 1)
- PID1 (phosphotyrosine interaction domain containing 1)
- PLEK2 (pleckstrin 2)
- POP1 (POP1 ribonuclease P/MRP subunit)
- PPP1R17 (protein phosphatase 1 regulatory subunit 17)
- PPP4C (protein phosphatase 4 catalytic subunit)
- PRDX4 (peroxiredoxin 4)
- PRTN3 (proteinase 3)
- PRY (PTPN13 like Y-linked)
- PTPRT (protein tyrosine phosphatase receptor type T)
- PUS7 (pseudouridine synthase 7)
- QTRT1 (queuine tRNA-ribosyltransferase catalytic subunit 1)
- RHOH (ras homolog family member H)
- RPAP2 (RNA polymerase II associated protein 2)
- RRP7A (ribosomal RNA processing 7 homolog A)
- RRP9 (ribosomal RNA processing 9, U3 small nucleolar RNA binding protein)
- SEMA6B (semaphorin 6B)
- SERPINB2 (serpin family B member 2)
- SETD6 (SET domain containing 6, protein lysine methyltransferase)
- SLC16A6 (solute carrier family 16 member 6)
- SLC1A3 (solute carrier family 1 member 3)
- SLC27A5 (solute carrier family 27 member 5)
- SLIT2 (slit guidance ligand 2)
- SLPI (secretory leukocyte peptidase inhibitor)
- STAB2 (stabilin 2)
- THNSL2 (threonine synthase like 2)
- TIMM13 (translocase of inner mitochondrial membrane 13)
- TJP2 (tight junction protein 2)
- TMEM147 (transmembrane protein 147)
- TRABD (TraB domain containing)
- TTC27 (tetratricopeptide repeat domain 27)
- UCK2 (uridine-cytidine kinase 2)
- UNC93B1 (unc-93B1 regulator of TLR signaling)
- VASP (vasodilator stimulated phosphoprotein)
- WDR46 (WD repeat domain 46)
- ZC3H12A (zinc finger CCCH-type containing 12A)
- ZNF185 (zinc finger protein 185 with LIM domain)
- ZNRD2 (zinc ribbon domain containing 2)

Gene set: LY-294002-361
